BRD-A25736793_everolimus_A549_24_h_1.11_um
Homo sapiens, Harmonizome dataset LINCS L1000 CMAP Signatures of Differentially Expressed Genes for Small Molecules

Set type: small molecule perturbation
Association: gene-small molecule associations by differential expression of gene following small molecule perturbation
Measurement: gene expression by L1000 assay

Increased expression (12):
- CD9 (CD9 molecule)
- DEPP1 (DEPP autophagy regulator 1)
- EFEMP1 (EGF-like fibulin extracellular matrix protein 1)
- EFNA1 (ephrin A1)
- GADD45B (growth arrest and DNA damage inducible beta)
- IFI27 (interferon alpha inducible protein 27)
- IFITM1 (interferon induced transmembrane protein 1)
- PNMA2 (PNMA family member 2)
- TCEA2 (transcription elongation factor A2)
- TCEAL9 (transcription elongation factor A like 9)
- TST (thiosulfate sulfurtransferase)
- YPEL5 (yippee like 5)

Decreased expression (11):
LTF, CORO1C, SERPINA3, DHRS2, MTHFD2, PHGDH, BAG2, EDNRB, GPM6B, 1060P11.3, PIK3R1
